MCIDAS
Homo sapiens, CM4AI KOLF21J CRISPRi Gene Perturbation Atlas, Harmonizome

Up-regulated genes (187):
HOXB2, ZCCHC12, KLHL31, LRRC31, UNC13A, ASB4, LOX, AQP9, NUTM2A, GOLGA6C, IRS4, ELAVL4, TM7SF2, HSPB9, NPPB, PCDHB10, HSD17B13, RLN1, BANF2, CNTF, CYTH4, OXER1, TF, NWD2, FCGR2B,
ARHGAP36, NXPH4, GJA10, DRD5, POU3F3, WEE2, CCDC89, MRPS18A, LKAAEAR1, THAP4, SYTL4, EDN3, CD86, CMTM2, GADL1, UBXN1, HTR1F, CD300A, ESS2, CEP295NL, WNT4, HNF4A, COL6A5, NPIPA8, ZC2HC1B,
CCR3, CXCL13, CCDC148, NLRP10, ETS1, LCT, OR4D2, KASH5, UPK3A, CERS4, SMIM43, TACC3, KREMEN2, DDHD1, C9orf43, TMPRSS12, PTRH1, C2orf78, NT5DC4, PXDC1, C1orf141, CIMAP1B, AVPR1A, KCNG2, SLC22A13,
MRPL39, MLANA, LDHA, ART1, ACTL10, ARGLU1, AKR1B10, KPNA7, IGFL3, SRD5A2, ATP13A4, SLC39A12, MEIS2, MB, LOC124903372, SDCCAG8, AVP, APOL4, MOB3A, SLC16A8, APOLTP, CENPA, FBXL4, OR7C1, ITGB7,
PLVAP, IL5RA, TSPAN18, TLR6, DDX53, C19orf73, MRFAP1L1, SLITRK1, IL31RA, NATD1, HTR2C, HGD, AQP6, LAIR1, OR10G4, ADGRE3, CTAG2, DDB1, TNFRSF19, FUT3, ZC3H15, LIMS2, MAFB, ZAR1, RPS26,
MT1A, PRAP1, SLC25A28, MS4A5, C8orf89, CSRNP1, ACVRL1, CCR9, DYDC1, ZACN, CLDN9, TPBGL, MED14, KCNA1, C1QL3, CCDC187, PTGS1, FAM240A, SLC9A2, FIMP1, KCNE1, GPR84, CFAP184, PPM1B, NRGN,
FGF21, PRSS54, LTF, PTPRZ1, IP6K3, GJA5, SLC6A11, BPIFC, ASB11, GNG3, MS4A6A, MYH11, ELF4, ARX, PLA1A, ATOH1, AKR1C2, EVI2A, CDC20B, SDSL, PCDHGA8, HLA-DOB, MMP10, VCX3A, ZNF83,
EPCIP, DBT, ZNF208, CITED1, SLC2A9, GABRA4, AIPL1, MBOAT4, C4orf17, MLPH, ASPA, SH2D2A
